# Profiling Neonatal Heart Regeneration GSE123863 1

Organism: Mus musculus
Source: Enrichr library RNAseq Automatic GEO Signatures Mouse
Set type: genes differentially expressed between conditions of a GEO RNA-seq study

Up-regulated or higher (250):
Hck Rnf26rt Fn1 Ptgs2 Wnt5b Sla Clec4a1 Actg2 Clec4a3 Unc5b Il1b Prnp Mmp14 Bgn C1qb Serpinb1c Fam20c Cdkn2b Ctsc Acp5 Clec4n Hcls1 Adam9 Srxn1 Ext2
Fgd3 Endod1 C1qa Vav1 Gm8036 Lhfpl2 Ncf1 Txndc5 Hexa Plekho2 Edem1 Ckap4 Tmed9 Tlr2 P3h1 P4ha1 Gba1 Btg2 Slc7a7 Acta1 Itgam Ms4a6d Ddah1 P3h2 Clptm1l
Pld3 Prr7 Spn Ccn2 Col6a3 Slc35e4 Mcub Nppb Adgre1 Tnfrsf1b Wfdc17 Lyz2 Spp1 Chpf Cd84 Rhou Rbp1 Adap1 Col16a1 2510039O18Rik Vmp1 Gpr65 Anxa1 Trf Gm14026
Sdc3 Itgb5 Sfrp2 Thbs1 Creb3l2 Ikzf1 Trim47 Macrod2 Uck2 Pak1 Mob3a Nxn Cybb Tpm2 Ebi3 Mfge8 P4hb Laptm5 Fbln2 Gdf15 Ltbp2 Gdf6 Spi1 Sash3 Micu1
Shisa5 Itgb2 Capg Tnc Coro1a Bin2 Cyp1b1 Anxa2 Ccn1 Col8a1 Igfbp3 H2-Eb1 Dnajb11 Capza1-ps1 Krt18 C3ar1 Il21r Acsl5 Sirpa Rgs1 Apbb1ip Ncf4 Insyn1 Pdia4 Mpeg1
Cd63 C1qc Cd53 Vasn Lrrc25 Bcl2a1b Tlr8 Itgax Kcne4 Sgpl1 Cd74 Myo1f Panx1 Emilin1 Ak5 Serpine1 Clec7a Otulinl Xbp1 Egr2 Tgfbi Cd200r1 Atosb Tagln Nppa
Cd48 Vat1 Pik3ap1 Mt2 Tmem43 Ptprc Scara3 Pepd Tlr13 Cyth4 Pmm1 Col5a2 Chid1 Cd44 Dock5 Arfgap3 Ptprj Spcs3 Tgfb3 Efhd2 Twist1 C4b Sirpb1c Lox Dock2
Csrnp1 Nfam1 H2-Aa Cemip Scn1b Nckap1l Ctsb Twist2 Dap Cdc42se1 Pdxk Lmcd1 Lman1l Plod3 Junb Slamf9 Padi4 Rasl11b Prkcsh Erlin1 Lilra6 Gpr176 Serinc2 Ppa1 Chst12
Sh3bp2 Lgmn Grn Ifi30 Egr1 Rhoc Ctss Clec4e Rcan1 Cd300c2 Myof Cd300lb Cap1 Col12a1 Il10ra Slc35f5 Emb Qsox1 Loxl1 Tex264 Ptx3 Csf1r Cd14 Ptgis Ier5
Dera Itgav Uap1l1 Clu Ctsz Lcp2 Ptafr Clec4a2 Ccr2 Meox1 H2-Ab1 Fstl1 Lgi2 C5ar1 Ly9 Fcgr3 Sycp1 Procr Tnfrsf1a Tnfaip3 Siglece Serpinh1 Tmem119 Plat Unc93b1

Down-regulated or lower (250):
1700128F08Rik 1810024B03Rik 2610008E11Rik Ablim2 AC109138.1 Acad9 Acot2 Acot3 Acot4 Acss3 Actr3-ps Adamts3 Adh6b Akap7 Anapc13 Ankhd1 Ankrd17 Ankrd24 Ankrd6 Appl2 Arid2 Armcx5 Asxl2 Atf7ip Atp5if1
Atrx Baz2b Bcl11b Bcl9 Brd10 Bri3bp Cacna1d Cacnb2 Cand2 Carns1 Cc2d2a Ccdc141 Ccdc146 Ccdc42 Ccdc7a Cdkl5 Cdkn1c Cenpv Cep126 Cep57 Cep95 Cers4 Ces1e Chd2 Chd6
Clasp2 Clcn1 Clk3 Coa7 Cox6c Cpne5 Crebbp Csrnp2 Ctnnal1 Cttnbp2 Cux2 Cwf19l2 Cyct Dbh Dennd5b Dgke Dlx1 Dmtf1 Dnaaf9 Dpf3 Dsg2 Duox2 Epb41l4b Epc1 Fam135a
Fgd4 Fign Fitm1 Foxn3 Frs3 Fry Gal3st3 Ggt5 Gin1 Gm10118 Gm10604 Gm17132 GM17555 GM21962 Gm29036 Gm42785 Gm42927 Gm45038 Gpatch2 Gpatch8 Gpr135 Grcc10 Hnrnph3 Hsf2 Huwe1
Rif1 Jarid2 Kat6b Kcnc4 Kcnn2 Kdm6b Khdrbs3 Kmt2c Kmt2e Lingo3 Lrrfip2 Lrrtm3 Map7 Mbip Med12l Mga Mkln1 Mllt10 Mpped2 Mrpl48 Mrps21 mt-Nd4l Mtf2 Mtrnr2l7 Myo5c
Nckap5 Ncoa1 Ndufb4 Ndufc1 Ndufs6 Ndufv3 Nexn Nfatc2 Nfib Nmnat1 Nmrk1 Nsmaf Ntm Nudt8 Onecut2 Palld Pcnt Pdzd2 Peli1 Pfdn2 Phactr2 Phf12 Phf20l1 Phf21a Pitpnc1
Pitpnm2 Plcl2 Plekha5 Pm20d1 Pms1 Ppargc1a Ppfibp2 Ppil6 Prdm11 Prlr Psme1 Ptprd Pwwp2a R3hdm1 Rabgap1l Rbbp6 Rbfox1 Rbm20 Reep1 Rgs6 Rmc1 Rmdn1 Rpgr Rps24-ps3 Rsbn1l
Sbf2 Sbk2 Sbk3 Sclt1 Scnm1 Sec31b Septin1 Sik2 Slc22a23 Slc27a1 Slc35e2 Smarce1 Smg7 Sned1 Sobp Socs2 Sox6 Spag1 Spata6l Srek1ip1 Ssh2 Strbp Susd4 Syne1 Syt7
Tanc1 Tbc1d4 Tcea3 Tcf7l2 Tent4b Tet2 Tia1 Timp4 Tle6 Tmem131l Tmem45a2 Tmod1 Top1 Tox Tpgs2 Trim24 Tshz1 Ttc28 Tubgcp3 U2surp Ubr2 Ush1c Usp2 Usp3 Usp54
Vegfb Whrn Wnk2 Ybx2 Zcchc7 Zfp157 Zfp229 Zfp280c Zfp280d Zfp292 Zfp326 Zfp536 Zfp612 Zfp629 Zfp639 Zfp644 Zfp711 Zfp827 Zfp951 Zfp961 Zfp963 Zmat1 Zmym5 Zmynd8 Zranb1

Study: GSE123863
